VMA21
Homo sapiens, Harmonizome dataset CM4AI KOLF21J CRISPRi Gene Perturbation Atlas

VMA21 vacuolar H+-ATPase homolog (S. cerevisiae). This gene encodes a chaperone for assembly of lysosomal vacuolar ATPase.[provided by RefSeq, Jul 2012] (NCBI Entrez Gene Database, 203547)

Set type: gene perturbation
Association: gene-gene perturbation associations by differential expression of gene A following perturbation of gene B
Measurement: gene expression by RNA-seq

Increased expression (226):
TNFRSF14, CCDC116, HLF, LURAP1L, SRMS, ASB15, MAP3K7CL, SLC5A7, ZNF492, SCGN, SPAM1, OR5P2, GJA5, GJA9, PTGDR2, ARL5C, PTPRU, PCDHA5, FOXD1, PVRIG, SLC22A10, PDILT, HNF4A, NDRG1, CX3CL1,
CAMP, NXPH3, MYOM2, C11orf87, TRPV5, SFTPB, NOTUM, C1orf141, ACVRL1, LACTBL1, NUDT18, RFX6, MFAP5, ASB17, OLIG2, EPPIN, GPR151, OSGIN1, MYBPC3, PEAR1, AZGP1, LRRC52, KCNJ9, NPSR1, OLIG1,
ACOT12, CCR6, OR56B2, ALX4, TRPC7, ACER1, SPI1, FRG2C, STX11, SPATA31C1, APOBEC3H, BDKRB1, TTR, CD300LF, GBP6, CIROP, EXOC1L, SRARP, RHEX, H3-7, LY6L, EZHIP, SEPTIN12, MAJIN, DNAAF6,
MPIG6B, WNT16, DOK7, LY6K, CCR4, PIWIL3, RASAL3, PRRT4, TBX5, CATSPERT, PGC, ADGRG1, TLR7, TLR1, SBSN, TACR2, SAA4, NGEF, GATA3, PRPF38A, CSAG3, FAM107A, COX8C, PNPLA1, FGFBP2,
STARD6, SAMD15, GOLGA7B, TMIGD2, HAMP, CEBPE, EBLN1, AQP6, CLRN1, CXCR5, PTGIR, CDHR4, CALHM1, SERINC4, MR1, CH25H, STK11IP, DYTN, GP1BB, GP1BA, RPA4, NPPA, FNDC8, TIGD3, GFI1B,
KCNK4, NIPAL4, CLEC4D, PRH2, RIBC2, LY6G6D, ERVV-2, GPR150, CNGB1, PATL2, C22orf31, DRC7, GJC2, PRSS33, GSTA2, RSPH10B, COX7B2, SERPINA6, ISL2, SST, UTS2B, ITGB7, SCNN1B, AGAP2, DMRT1,
NPIPB15, CAPS, NLRP5, GALNT5, KRT40, DNAJB7, ZNF804B, MSLN, MAPK8IP2, CACNA2D4, IRX5, IRX1, SLC39A12, GALR3, ASGR2, SLC22A7, CFAP54, NWD1, RNASE6, PCDHGA12, TRPM2, GCM2, GPBAR1, CYP2J2, VTCN1,
SLC7A4, DCSTAMP, NUTM2D, C5AR2, OR56B1, ADIRF, HDHD2, COMMD3, HMOX2, ADRA2A, MTMR4, HS1BP3, MIPEP, SERF1A, RHBDF2, C1QL1, TBC1D3L, TNFSF4, HEY1, IL23A, DUS2, CBFA2T3, HNRNPAB, IRF2-DT, PHOSPHO2-KLHL23,
EBF4, EID1, UBR2, PNISR, ZNF732, SASS6, CD46, SF1, ARAP3, CCNA2, ATP5F1D, ZNF429, ITGAV, PSMB4, CYTH1, PCGF3, ANKRD13C, GFM1, ZBED11, C15orf40, ELP2, GDI2, SLC7A2, CFLAR, TMEM248,
MRAS

Decreased expression (118):
- C1orf146 (chromosome 1 open reading frame 146)
- F13A1 (coagulation factor XIII A chain)
- TBC1D26 (TBC1 domain family member 26)
- BATF2 (basic leucine zipper ATF-like transcription factor 2)
- PRKG1 (protein kinase cGMP-dependent 1)
- ELMO3 (engulfment and cell motility 3)
- LRRC32 (leucine rich repeat containing 32)
- CYP2E1 (cytochrome P450 family 2 subfamily E member 1)
- CD19 (CD19 molecule)
- LRRC8D (leucine rich repeat containing 8 VRAC subunit D)
- NAA60 (N-alpha-acetyltransferase 60, NatF catalytic subunit)
- PROB1 (proline rich basic protein 1)
- KCNJ6 (potassium inwardly rectifying channel subfamily J member 6)
- SCIN (scinderin)
- PCDH8 (protocadherin 8)
- ASCL2 (achaete-scute family bHLH transcription factor 2)
- TBX15 (T-box transcription factor 15)
- MSANTD1 (Myb/SANT DNA binding domain containing 1)
- BIRC3 (baculoviral IAP repeat containing 3)
- OTOGL (otogelin like)
- CC2D2B (coiled-coil and C2 domain containing 2B)
- TUBB1 (tubulin beta 1 class VI)
- TRPM1 (transient receptor potential cation channel subfamily M member 1)
- PDE6G (phosphodiesterase 6G)
- CD6 (CD6 molecule)
- UBXN10 (UBX domain protein 10)
- HAPLN1 (hyaluronan and proteoglycan link protein 1)
- IGSF22 (immunoglobulin superfamily member 22)
- GPR146 (G protein-coupled receptor 146)
- CCDC78 (coiled-coil domain containing 78)
- PNLIPRP2 (pancreatic lipase related protein 2 (gene/pseudogene))
- STRC (stereocilin)
- ADPRHL1 (ADP-ribosylhydrolase like 1)
- APOBEC2 (apolipoprotein B mRNA editing enzyme catalytic subunit 2)
- IDO2 (indoleamine 2,3-dioxygenase 2)
- PEBP4 (phosphatidylethanolamine binding protein 4)
- UPK3B (uroplakin 3B)
- OR2A1 (olfactory receptor family 2 subfamily A member 1)
- ANKRD65 (ankyrin repeat domain 65)
- AQP3 (aquaporin 3 (Gill blood group))
- SCPPPQ1 (secretory calcium-binding phosphoprotein proline-glutamine rich 1)
- ADAMTSL4 (ADAMTS like 4)
- VMA21 (vacuolar ATPase assembly factor VMA21)
- KCNS1 (potassium voltage-gated channel modifier subfamily S member 1)
- WEE2 (WEE2 oocyte meiosis inhibiting kinase)
- MUC4 (mucin 4, cell surface associated)
- CASKIN2 (CASK interacting protein 2)
- RHBDD2 (rhomboid domain containing 2)
- RPS17 (ribosomal protein S17)
- FBXO4 (F-box protein 4)
- TMEM79 (transmembrane protein 79)
- KCNIP3 (potassium voltage-gated channel interacting protein 3)
- HSD11B1 (hydroxysteroid 11-beta dehydrogenase 1)
- BCDIN3D (BCDIN3 domain containing RNA methyltransferase)
- MARCHF9 (membrane associated ring-CH-type finger 9)
- GOLGB1 (golgin B1)
- LUZP1 (leucine zipper protein 1)
- P4HA3 (prolyl 4-hydroxylase subunit alpha 3)
- FXR2 (FMR1 autosomal homolog 2)
- SH3RF1 (SH3 domain containing ring finger 1)
- PEG10 (paternally expressed 10)
- SORL1 (sortilin related receptor 1)
- RFX2 (regulatory factor X2)
- SLC35A3 (solute carrier family 35 member A3)
- TAMALIN (trafficking regulator and scaffold protein tamalin)
- MID2 (midline 2)
- TMEM121B (transmembrane protein 121B)
- ARHGAP9 (Rho GTPase activating protein 9)
- FAM13C (family with sequence similarity 13 member C)
- ITM2C (integral membrane protein 2C)
- NDUFA11 (NADH:ubiquinone oxidoreductase subunit A11)
- MAP1LC3B2 (microtubule associated protein 1 light chain 3 beta 2)
- NCKAP5 (NCK associated protein 5)
- HYLS1 (HYLS1 centriolar and ciliogenesis associated)
- APOL2 (apolipoprotein L2)
- MARK3 (microtubule affinity regulating kinase 3)
- FAM114A1 (family with sequence similarity 114 member A1)
- TGFB1 (transforming growth factor beta 1)
- P2RX5 (purinergic receptor P2X 5)
- MAFA (MAF bZIP transcription factor A)
- RNF25 (ring finger protein 25)
- TRAPPC14 (trafficking protein particle complex subunit 14)
- CENPB (centromere protein B)
- MST1R (macrophage stimulating 1 receptor)
- H2BC26 (H2B clustered histone 26)
- OVCH1 (ovochymase 1)
- ZNF404 (zinc finger protein 404)
- AGPAT5 (1-acylglycerol-3-phosphate O-acyltransferase 5)
- ITPR1 (inositol 1,4,5-trisphosphate receptor type 1)
- SPMIP2 (sperm microtubule inner protein 2)
- PSIP1 (PC4 and SRSF1 interacting protein 1)
- TMEM102 (transmembrane protein 102)
- CTC1 (CST telomere replication complex component 1)
- PIAS1 (protein inhibitor of activated STAT 1)
- RAB3GAP2 (RAB3 GTPase activating non-catalytic protein subunit 2)
- RBM41 (RNA binding motif protein 41)
- ZNF358 (zinc finger protein 358)
- RASL10A (RAS like family 10 member A)
- SMAD5 (SMAD family member 5)
- DUSP15 (dual specificity phosphatase 15)
- GBA1 (glucosylceramidase beta 1)
- CDK11B (cyclin dependent kinase 11B)
- CBLC (Cbl proto-oncogene C)
- CRIP2 (cysteine rich protein 2)
- CD200R1L (CD200 receptor 1 like)
- GRHL3 (grainyhead like transcription factor 3)
- HP1BP3 (heterochromatin protein 1 binding protein 3)
- DEMA1 (DPM1 ER membrane anchor 1)
- THOC6 (THO complex subunit 6)
- LMTK1 (lemur tail kinase 1)
- SYT6 (synaptotagmin 6)
- E2F1 (E2F transcription factor 1)
- SLC35B1 (solute carrier family 35 member B1)
- CCDC28A (coiled-coil domain containing 28A)
- HHAT (hedgehog acyltransferase)
- ZNF586 (zinc finger protein 586)
- GOLGA8B (golgin A8 family member B)
- COMMD4 (COMM domain containing 4)
